# CRCGN015_HEPG2_48H:O10

Organism: Homo sapiens
Source: Harmonizome dataset Carcinogenome Chemical Perturbation Carcinogenicity Signatures
Set type: small molecule perturbation
Association: gene-small molecule perturbation associations by differential expression of gene following small molecule perturbation
Measurement: gene expression by L1000 assay

amsacrine 97.15 um perturbation at 48 h in HEPG2 (Carcinogenome)

Increased expression (1000):
CELA2B, KRT83, CNGA1, REM1, CFAP69, AIPL1, EGF, ICAM5, CRYBA4, HTR6, NPY4R2, CRYBB1, NYX, MRM1, GPR63, SLC2A4, OR3A3, PHF13, GHRH, ONECUT1, FRMPD4, CHD6, TCP10L, CEBPD, KIAA1614,
RTL8A, GPR132, GHSR, PHKG2, PTPRN, PRDM9, APOL5, TAAR5, KISS1, GFM1, PRSS16, KCNJ5, JHY, ADGRF1, IL25, NMBR, AANAT, KCNQ4, NHERF4, PCDHB8, TBX4, CCRL2, IFNW1, OPRD1, KCNA1,
HPCAL4, SLC5A2, CAB39L, S1PR2, KCNA10, B3GALT5, FAM90A1, TAS2R13, CLDN8, CRYBA2, MYO16, ATOH1, FFAR3, GFRA4, EMX1, INSL5, PARD6A, CCT8L2, ITGA8, GJA5, PTGIR, PCDHGA11, UBE2L6, PLCH2, A4GNT,
CABP1, PITX3, IL12RB1, SLC34A1, GPR15, VENTX, ACVRL1, KIAA0319, DPF1, ARHGEF9, ENTREP2, GJA3, DOC2A, NEUROG3, EMILIN2, GCNT4, CLBA1, GPRC5D, LBX1, PIK3R5, FSCN2, INSRR, DRD1, SSTR3, S100A5,
PRKCE, TERT, PNMA3, CLDN14, HSD17B1, BFSP2, PGP, C3AR1, ZNF215, DNAI4, TMEM143, TAS2R1, PNLIPRP1, PRDM12, MPIG6B, CDC50B, DRD5, CABP2, SARM1, SEMA7A, SLC15A3, PRH1-TAS2R14, TRPV5, MSI1, NPHP1,
GRIN2B, KCNC4, CDH9, B3GNT4, PRKCG, CACNA1C, TREH, KRT32, RBM15B, RPS6KA6, TMEM8B, OR3A2, EPHB1, HROB, AJAP1, ZNF221, WRNIP1, SCN4A, FSHR, APOBR, PIK3CA, KLK15, SRI, SLC7A4, ACR,
TFPT, HHLA1, LGALS13, OR2J3, STYK1, NHERF2, CCDC169-SOHLH2, ANKRD37, CALCR, CACNG2, STEEP1, SLC9A3, OR10H3, DNAH6, FGF22, GIPR, OR2H1, KRTAP2-3, CHST4, C5AR2, CLDN7, AVPR2, OR7A10, SIGLEC6, PRAMEF13,
GPR21, HSPB3, ACSM1, GUCY2F, GRIK4, MAPK11, AMPD1, NR5A1, CA7, TNFAIP8L2-SCNM1, BEST2, CHRM2, PDE6B, MGAM2, SAMD14, UPK1A, JPH3, PRR15L, GALR1, SCN3B, USP29, LFNG, PAX1, NXPH4, ASIC2,
KCNJ1, SLC30A4, GRM5, UNC13A, PTGDR2, SORCS3, CALHM2, PSORS1C1, ARHGAP22, LOXL1, KIR3DL1, MOGAT3, TDRKH, MTMR10, CACNA1B, IL1RAPL2, NIT1, BMP10, ANKS1B, AGAP2, IQSEC2, DLGAP2, TRHR, HIGD1B, CMKLR1,
CLEC10A, NDUFAF5, COLQ, GPR75, RBPJL, DOT1L, LINC02210-CRHR1, PRMT8, RASL10A, H2BC3, HCN4, POU3F4, NIPSNAP3B, ADGRB2, TYW2, PTGS2, ADCYAP1R1, SLITRK2, SIGLEC9, TULP1, NPBWR2, CD200R1, RLN2, TAS2R3, SEMA6B,
ZNF350, AMHR2, OR12D3, CAPN11, OTOR, COLEC10, RNF17, SIGLEC8, TULP2, IMPG1, ADAM30, WNT7A, MYH4, CCDC71, OPN1MW3, B3GALT2, OR3A1, SYP, RPUSD2, KIR2DS2, OR11A1, PPIL6, OR1E1, ANO2, TAS2R4,
TRHDE, KLK1, DOC2B, RHBDL1, ATRNL1, SSBP2, ACE, GABRQ, PCDHGA10, KIF26B, GPR162, ADCYAP1, GNAT1, SOX1, NEK11, TP73, DNAJC17, PLA2G2F, IFT54, GPR68, OTUD7B, TBX5, DENND2A, ADCY10, STIMATE,
TMEM40, SLC24A4, CFAP43, KCNH1, GPRIN2, E4F1, ALLC, ADAM29, CACNA1E, NCR3, P2RX3, CDH20, KHDC1L, SLC22A13, NKX2-5, KIF24, MLLT1, GPR27, MMP27, BRS3, PDHA2, CLXN, TLL2, TTC23, IAPP,
POM121L2, SEPTIN5, GPR85, CACNG3, PDE6A, SLC1A7, MLNR, CCDC33, TRPC4, PGM5, SLC52A1, ZPBP, GPR176, PAX4, P4HTM, BMP5, PRRG2, OR10J1, CHRNG, CCL7, TM6SF1, FGF23, AGTR2, BAIAP3, ARHGAP8,
KIF25, PTPRT, HESX1, CALY, TRIM49B, B3GAT1, EXOC6B, H4C7, HIC1, IFT27, CHRNA4, RBP3, SPIN2A, EFNA2, WNT6, FAAP24, SLC28A3, SEC14L4, ETV2, SLC6A5, GBX2, PNLIPRP2, FAABTP, NPVF, IL1B,
NOVA2, TNFRSF8, EXD3, INPP4B, DGKB, TSKS, CNKSR2, KCNB2, PCDHGB5, RRH, HTR1E, NCR1, RPL39L, ATP8B3, TRIM13, SLC12A1, FUT1, GUCA2B, PSPN, MEAK7, MC3R, CASS4, PEX5L, PFKM, CARD14,
AK5, CCDC40, LDHB, GCG, CD22, XCR1, ARPIN-AP3S2, PDE12, GRK4, CACNB3, KIR2DS4, BRME1, TRPC6, TBX6, OR1A2, TTC22, SCN8A, RXFP3, LMX1B, RAD21L1, CAPN9, GJA9, CINP, PHEX, H2AP,
GNG13, CIBAR1, HSFX2, TIMM50, BTBD8, DNAH9, NTNG2, PITPNM3, TEF, PMFBP1, ZNF671, PRLH, CRHR2, AP4M1, H2BC11, ADAM2, NECAB2, LGI2, KCNJ4, JMJD4, PCDHA3, PRAMEF10, RAB27B, GTPBP10, S1PR5,
DNAI1, DIPK2B, KCNF1, MAMLD1, ZNF34, CRYGA, CELA2A, USH2A, TEX12, OR5I1, ARHGEF38, ARL4C, HOXC5, TLX1, CEP41, IRF6, FGF5, OCM2, NPAP1, DUSP21, LINC02854, PAOX, CD101, IQSEC3, NR5A2,
ZNF688, SURF2, ZNG1A, PRKG1, LRRK1, PCDHGA1, GRIN2A, GRPR, MMP23B, MYH15, BRSK2, LRFN3, VPS50, CDH8, B3GALT1, MYO15A, FUT5, EDN1, ADRA1B, SNCB, SLCO3A1, GK2, CHRM4, SLC30A3, SERPINI2,
DNAH7, CHRM5, CYSLTR2, NALF1, GHRHR, ADAMTS8, B3GALT4, LOC102725023, PCDHA10, CRHBP, SHC3, POU6F2, IL1RAPL1, SLC16A8, G6PC2, ADAMTS12, TREX2, MPPED1, OR1D4, CHST1, DNAAF11, RSPH14, PDE1B, FRMD1, NEURL1,
MROH9, CFAP46, LRTM1, SPATA17, MYF5, GPRIN1, CCDC177, CEP15, OR1G1, AMH, SPAM1, TREML2, ZNF250, AQP8, CRYGB, ST8SIA5, BICDL1, DRD2, KLRG1, RAB40A, SSTR4, RAB36, OR2B2, ZNF613, PRSS50,
OR7E24, CNTNAP3B, MCHR1, SCN2A, OR2W1, DYRK4, H2BC17, LRRC49, TMPRSS6, ZNF821, PTPRR, PTPN6, GRM7, EID1, NXPH3, RFPL1, KRT24, PGBD5, TRPM2, CPLANE2, TPH1, TUT1, GP9, FOXD3, ARMC7,
LILRB5, GRIK3, IL23A, TPSD1, TRIM36, EFNB3, ARMCX4, CAMKV, OR2C1, IKZF4, SPATA6L, ZNF157, FAM246A, MOCS1, ASIC4, OR2F2, DRP2, SHCBP1L, MAGEC3, GPR173, GNA15, GUCA1B, GNB3, SPATA7, TAF5L,
DUSP28, DGKQ, PAPOLB, DUSP4, PCDH11X, ST7L, CELA3B, TAS2R16, SLC22A14, CCDC102B, LHX3, ZFR2, PSG2, STOML1, CAMK1D, ZNF415, STARD8, BBS9, FEZF2, NMUR1, RAPGEF3, OR10H2, PLSCR2, CDKL5, VHL,
ADAM18, ATP2B3, HUNK, CAMK2A, ZNF701, CCDC87, HES2, GOLGA6B, MYO3A, SACK1E, THRB, GP6, POU3F3, SYN2, NPR1, P2RX6, CHRNA6, CD300C, ZNF287, TIMP2, CNGB1, MUC1, FAM76A, KCND1, HOXD12,
PAPSS2, UBQLN3, HCRTR1, FGD2, LDOC1, PRRG3, RFX1, KCNB1, CHRNB4, VWA7, AGPAT4, RNF186, GALNT8, RAB6B, ADRA2B, MC5R, STXBP5L, MS4A12, DIAPH3, XRCC3, VN1R1, FKBP6, RNLS, HPGDS, KCNQ3,
SSTR2, RASAL1, STON1-GTF2A1L, PTP4A3, ADRA1A, PBOV1, MTNR1A, MAP3K7CL, TAB1, ARMCX1, BARX1, CCDC144A, SPEF1, SCRN3, ACTL8, UMOD, PRSS23, HRH3, ZNF507, UGT1A8, PDYN, RNF25, VPS35L, MSRA, DTX2,
TRIM49D2, TEX13A, IGFBP3, HTR1B, BSN, IL15RA, NTN3, SLC26A1, HABP2, PDZD7, CTAGE1, GPR25, SLC27A6, RAVER2, HOXB8, RAB43, ASCL3, VSX1, IFNA1, SLC28A1, VTCN1, MSH4, LDAF1, GJB5, INS,
ESR2, PGK2, KCNK13, ANKRD34C, ZNF257, FLT4, FRMPD1, FABP6, OVOL3, ETV7, CDCP1, KLK5, PEX11A, ELOA2, ZNF804A, NRDE2, MORC1, ST3GAL5, PLA2G7, ZSCAN9, ARHGAP15, KRTAP9-9, PKDREJ, SLC9A2, ADCY2,
PRLR, ZFPM2, LRRN2, BTG4, DNAJB5, FGF3, SLC17A7, SLC25A30, NRGN, EPS8L1, IFNA5, MSR1, GJA8, ARMCX5-GPRASP2, CHAC1, SLFN12, LIN7B, DRD3, GUCY1B1, SPICE1, LOC100652777, PILRA, ADAM8, PLEKHH3, HDHD5,
ST6GALNAC5, MAGEB1, CNTFR, RIMS1, ZBTB3, PCDHA6, MAGEB3, VIPR1, OR2J2, SPMAP2, MASP1, CCDC134, CETN1, ZNF35, HECW1, PCDHGA9, NTN1, PAX3, RNASE12, CHRNA1, KCNE1, ADAMTS20, PRSS22, KREMEN2, TRPC5,
KCNG2, RFX3, CIITA, TNNT1, NECTIN1, MIER2, LRRC32, GPR37L1, SSX1, EYA3, GABRG3, WNT7B, GNRHR, DAGLA, IFNA16, ETV3, IFT140, TRAIP, IL22, OR1D2, NTSR1, NFKBIL1, SLIT3, DYNC2H1, LRRC14,
TUBA4B, IFNA8, DLGAP1, FOXD2, ZNF80, FKBPL, GABRA4, PROP1, IFNA10, STK10, HYI, KLRC4, P2RY4, GNGT1, PRDM16, TTYH1, HTR1A, NFIX, FOXG1, COQ8B, TAS2R7, CNTN5, ZBTB7C, PCDHA2, FOXE3,
OR10H1, MAGIX, AKAP5, TNNT3, NPFFR1, GCM2, BZW2, MRLN, PTTG2, GPR6, VGLL1, MS4A2, GHR, HSPA2, PYHIN1, GUCY2D, ATP1B4, CDKL1, SLC18A3, FAM135A, MMP24, HRH4, SCRT1, KLHL1, TACR3,
WDR62, FOXL1, HEYL, IL5RA, AP3M2, CPLX3, ST8SIA3, FAM131B, GNGT2, KRT35, ARL15, KIAA0408, ZNF500, DIO3, SLC22A2, WNT5B, PHF24, H1-5, CATSPERB, HAO1, NEB, PREX2, MUC3B, ADRB1, SYNPO2,
UNC5C, TMEM158, GPR153, PPIAL4H, OR2F1, ASMT, GPR50, SDK2, ZIM2, NHLH1, RADX, RGS10, NOX3, GAGE1, GPR31, JPH2, GNAT2, FLNC, GLRA3, DNAH2, LOC124903372, EPN3, LYZL6, MPP2, ENTPD1,
POU1F1, TTPA, SEC14L5, CCL24, AP1S1, FAM204A, TBXA2R, DOP1B, MILR1, OMP, TIGD6, PDGFRA, RTP4, OPN1SW, OAZ3, PPEF2, GRM6, CRELD2, PAX7, TAS2R9, ARC, PPARD, PCDHB1, INSL6, TNFRSF17,
KCNQ2, MMP2, FN3K, IL9R, LARP6, FAM153A, TAAR2, SAMSN1, TTC9, ARHGEF4, GSC2, TAGLN3, ADAMTS7, NPAS1, PDE5A, CAMK2B, NCR2, GPR137, GPR32, GRIK1, ACOXL, ARHGDIG, CPTP, PPP1R13B, CDADC1,
AMELY, TLE6, FXYD5, SNAPC4, RFPL3, KNL1, ERN1, ZNF835, PRICKLE3, PDE4A, EGR4, ALOXE3, GABRA5, CLUL1, TPSG1, ITIH1, ADGRB1, PEA15, TNFSF8, ADAM21, RORC, FGF7, DIPK1A, TSSK1B, THEMIS2

Decreased expression (1000):
RPS4Y1, ANXA5, ALDH1A1, RHOB, S100P, ETFB, PPP2R3C, APOH, SKIC2, APOA2, AHSG, OXA1L, CLTC, CEBPA, HMGA2, NFIL3, SLC5A6, APOB, ASPSCR1, APOA1, AGMAT, GDF15, ITIH2, PYCR1, IL17RB,
ODAM, HLF, FASTKD5, IST1, SEC23A, ZDHHC6, DDX5, EML4, ANKRD17, ATG9A, ASCC3, SUPT16H, PCBD1, MCUR1, CHMP4B, YTHDC1, COL9A3, FBXO7, SEC31A, PROM1, YTHDF1, YME1L1, ABCC2, AKIRIN1, SLC25A13,
LYZ, PLIN2, ABCE1, IBTK, IPO4, CHPT1, CASC3, SSUH2, PEBP1, MAP4K4, HPD, SPOP, ID2, SRP54, MARCHF7, B4GAT1, TRPC4AP, RAB4A, SERPIND1, RSAD1, MTPAP, TAF11, STK25, GMDS, AMBP,
HACD2, TARBP1, ACIN1, MGST2, WDR12, PROS1, C5, RNF220, GPC3, NCOA4, CRYZ, ADI1, ARGLU1, RNASE7, TBP, NPR2, RBM6, CSK, ZBTB35, GCSH, TFB1M, CIDEB, PPM1D, EHBP1, ZBTB11,
SCAND1, APOE, IGF2BP2, SSR1, SESN1, BZW1, BST2, PTCD3, CNNM3, APOC3, RPN2, AKT1, SPHK1, ABCF3, MTTP, ZMYND11, SERPINC1, ANKRD40, PECR, SIAH2, IGF2, PLK1, RPS6KA3, HSPD1, TPX2,
SERINC1, IGFBP1, IGF2R, PUM2, ACY1, LBR, SCAF8, TENT5A, WDR43, ALG8, PFAS, VIL1, EAPP, NCK2, APOC1, VAT1, SULT1A2, ASXL1, ANP32B, OGFOD1, EIF5, C1GALT1, CASP7, COCH, ORM2,
TBC1D4, GPBP1L1, UCKL1, YIF1A, USP8, ORM1, ERLIN1, CCNA2, PRPF39, PABPN1, KIF5B, SLC7A6, STOM, QDPR, RBP4, JMJD1C, P4HB, SDR39U1, NEDD8, ATP1B1, PHKB, CEMIP2, YRDC, LUC7L3, CRLF1,
CD320, HERPUD1, REV3L, CLPX, RBM39, FTL, MBNL3, ATP7B, SLC19A2, ARL5A, G3BP1, MCM3, RELN, LYSET, SRSF2, CSE1L, KDM3A, TLE1, SNX5, UQCC1, TXNDC5, FKBP3, NPIPB5, KRT10, STX16,
TMEM185B, ABCB6, TXLNA, COMMD3-BMI1, MSX1, SIGMAR1, NCOA3, MEX3C, WAC, GUF1, UBP1, TMEM135, HNRNPDL, PYGL, NIP7, SERBP1, ZNF266, HADHA, TM9SF1, FAM8A1, TSPAN14, PIEZO2, GAA, CD164, CTSH,
TTC31, CHKA, RNMT, DUS1L, TOR1AIP1, NISCH, PHF10, PCMTD2, SMG8, RBM25, POLA1, TMX1, NIPSNAP1, RBM14-RBM4, CAPN7, NHERF1, UPF2, FXN, MDN1, HNRNPK, DONSON, NCOA6, CEP43, MTO1, PRMT5,
PRPSAP1, APOM, SLC25A2, LRPPRC, COX15, NAE1, CFI, PAAF1, BCLAF1, PPP2CA, SRSF3, EZH2, KMT5B, YWHAB, NUBPL, SLC43A1, MRPL19, CYP1A1, PLEKHB1, GGNBP2, BIRC2, BLMH, AUH, CHD1, PRKAR1A,
SCFD1, ZCCHC8, VKORC1, ABCG5, FOXRED2, LYRM1, CLCN5, CLK4, HDLBP, AFG3L2, TNFRSF10B, GPATCH8, VDAC1, RETSAT, RANBP9, CNDP2, HSPA5, SLC35H1, CRY1, XPO1, EIF5B, ZNF556, DNAJC5, TIA1, RPL36AL,
ITCH, HEATR1, ENOPH1, SLC39A6, RBBP6, TMEM214, LOC128031832, PNN, SMIM10L1, CPB2, SPATA20, SAC3D1, FGG, FBF1, AIMP1, DHX29, DNAJC9, ANP32E, PSMG1, ESF1, TOMM70, YAP1, EPB41L2, HADHB, PIPOX,
NME4, TOR1AIP2, BLVRA, SS18L1, LANCL1, FAM53C, CDPF1, ASDURF, SREK1, ASGR2, APPL2, DNAJC10, GRSF1, VCP, FCHSD2, MRPL3, RPRD2, SPAG9, SRSF6, ANKRD10, UTP20, IQGAP2, HNRNPA2B1, GSTT1, ATP6V1G1,
LGR4, STAM, CNRIP1, SLC16A6, WDR33, CDK4, HAUS4, HACD3, NAP1L4, NRBF2, FRS2, RBBP4, ADGRA3, JARID2, HNRNPR, MRPL12, CNPY2, BMS1, HSPA4L, TM9SF2, MCM10, OSBPL9, DKK1, LCAT, SLC27A2,
TBX3, PRDX1, EPRS1, ANAPC5, ECI2, SLC17A9, KIF14, CYTH1, RABGGTB, GIGYF2, KIF1B, PIK3R4, MEMO1, TGFBR2, TUBD1, U2SURP, HEXIM1, MAP3K4, ISCA1, EIF4E, PLOD1, SEPTIN2, SACS, HSPA9, SCML1,
PMPCA, SOAT1, SPTLC1, CCDC59, PM20D1, THAP11, ALDH18A1, ECHDC1, ASGR1, INPP5A, A1CF, PIK3C2A, HSDL2, ACTG1, MAPK13, PHB1, UNKL, HSP90AA1, SERPINA3, VCPKMT, SLC38A10, PLAGL2, SLC47A1, COLGALT1, NINL,
SNF8, HNRNPF, LOC128125822, PIGB, NEK9, CAPRIN1, SLC22A5, NCBP3, SEC24A, SEH1L, IKZF5, SLC35D2, GMPPA, MTUS1, RBM10, PSME2, SRPRB, ELF2, NDRG3, ABCB1, HDDC2, GDI2, NEMF, FOXN3, IMPA2,
CTSA, HNRNPU, DARS1, DHCR7, SH3BP4, SEMA4D, SAA4, IARS2, USP1, PJA2, PSMB1, SNX24, TIMM10B, UBE2G2, PRP4K, METTL17, APLP2, GLG1, BICD2, SERPINF1, SNAPC1, NOLC1, NDUFA10, BAZ1A, ZNF443,
HNRNPD, FNBP4, SF3B1, CCT3, BTN3A2, CST3, SERINC5, BECN1, DCXR, GNPAT, RETREG3, UQCR10, ZNF761, TIMM9, CYP27A1, ARFGEF2, G3BP2, STAMBP, SRSF9, DDX3Y, SEMA3B, MARCKSL1, PPID, PSMB5, PARP4,
ABCA5, FOXK2, GAS2, SFPQ, GOLPH3, STAT3, GCFC2, CDK6, RBM15, MXRA8, PIGG, TRIAP1, CLPB, ZNF189, AHCYL1, ABCB4, ATP13A1, DDX1, NFS1, MRPL33, PPM1H, MRFAP1L1, ASXL2, SLC39A14, SEC16A,
EIF1AY, AAR2, ECD, TTC28, UBE4B, PPP2R2A, KIF20A, RPP38, HMOX1, CMC2, LGR5, CSTF3, NARS2, RBM4, GLT8D1, EIF4B, SECISBP2, SBNO1, KIN, PMF1-BGLAP, TSPYL4, RNF114, NONO, NUDT9, ASCC1,
RBM7, PIP5K1B, PANK2, RNASE4, APEX1, AKAP8, KDM5D, TFB2M, SIRAL2, SGPL1, ASF1A, PPIG, HSD17B12, PSPC1, LARS1, XRCC5, MAN1A1, CEBPZ, MATN3, MARF1, CCT7, COPB1, TYR, CIRBP, FABP1,
TASOR2, TUG1, PGC, MRPS30, CTDSP1, LARP4, YTHDF3, MAPRE1, TOP2A, MED23, GOLGA8A, SF1, E2F6, TBC1D1, TERF2IP, TRAM2, NCBP2, CD99, CARMIL1, MID1IP1, RNF144A, HMG20A, CPNE1, OTUD3, DENND5A,
ATMIN, LRBA, TGFBR3, ZMPSTE24, GRID1, TRIM28, DNAJC15, FLNA, APMAP, DHRS11, SPAST, CTR9, ASAP1, SKIC3, RAB5IF, AGTPBP1, USF2, MLEC, NAA35, CLOCK, DVL3, IDE, TESC, SMPD4, MICU2,
ATAD2B, NR0B2, LAMC1, IARS1, WDR6, MCM5, EMC8, HIBCH, SMCHD1, PREB, ERH, LIN7C, CEP76, PPP6C, ATP5PD, MED24, CAPZB, AXIN1, NDUFS1, RPS15A, PPP1CA, CTNNAL1, YTHDF2, COQ2, ZMAT3,
ELL2, ATG4B, BNIP2, MRS2, DMAC2L, ACTN4, MPZL1, TJP2, TMBIM6, HSPE1, IDI1, BCAS3, GALNT2, PAK1IP1, UGGT1, CPPED1, SOBP, NUP54, CRYL1, NASP, RPS27A, ACADVL, TMT1A, PISD, AKR1D1,
PALS1, KANSL1, TSPYL1, RPS26, XPO7, AGPAT5, EIF4A3, TRIM26, POTEF, CHSY1, CORO1C, RPS6KC1, KAT7, DDB2, RPS27, TGFBI, PLAC8, GGH, DLGAP5, ACSL3, RPS27L, ARHGAP12, SLC39A4, HAPSTR1, ZHX2,
SUCO, CNOT7, EIF3B, SH3D19, RPN1, ACSF2, NDUFC1, TSPAN3, BAG2, RPS6KB1, SERPINA7, MIS12, MRPS7, AGPS, CEP85, DDX46, DAAM1, DHFR, CNBP, SCCPDH, NOP56, PTBP1, SLC25A36, SREBF1, DAZAP1,
ALG6, POLR3D, IGFBP4, MMP24-AS1-EDEM2, CCDC6, CS, SLC41A3, DIXDC1, IPO7, CERS6, TMEM87A, MPHOSPH10, ZNF518A, NFE2L2, LCMT2, NQO2, PSMA3, DDX18, CDIPT, ZFR, LGALS3BP, MAGT1, SMN2, PSMD1, ACTR10,
GOLGA6L9, DNMT3B, MAK16, YY1, SKIC8, NRIP1, ZBED1, TULP4, ACSL1, SHCBP1, SMC5, TP53, BRD2, TSR1, HNRNPM, MAPK1IP1L, ATP1B3, AKAP17A, MATR3, WAPL, HSD17B11, SOAT2, MPC1, MRGBP, VDAC2,
TRA2B, SLC35B1, SULT2A1, TLCD3A, LRP5, DLK1, CNOT9, SRSF1, EIF3CL, UBE4A, SRRM1, PEX13, KLC1, MED17, MAPK6, P3H1, CAPNS1, SPG7, SON, ANAPC1, CABIN1, TBCB, DYNC1H1, SPTBN1, EDF1,
POGLUT1, APPBP2, ZNF24, GLRX, THUMPD1, ISCU, AGAP4, S100B, SAMM50, SCML2, FBXO2, NUP98, GIPC2, IMPDH2, TMEM184C, FLT3, TMEM260, TF, JUND, MOAP1, CDR2, C4BPB, PTGES3, SRSF10, KAT2A,
MBIP, KPNA2, FPGS, B2M, KDELR1, RIOK2, DAD1, DDB1, ACSS3, NPLOC4, MUL1, RGN, STAU1, FLVCR2, ZC3H7A, PPM1G, COASY, UBC, RPS6KA1, PDE3B, GSPT1, LRRC59, PLP1, RPS13, HACD1,
NUP160, H3-3B, BLTP3B, JPT1, NLRP4, LARP1, TRIP12, ERBB3, PRMT3, KHDC4, ZNF587, PDCD2, MAP2K3, CGGBP1, SRPK1, NAALAD2, PARP1, IDH1, TTC38, NUP43, HDAC1, SLC1A5, TRMT11, CTPS1, RAP1GDS1,
VPS54, MX2, SIAH1, CCNB1IP1, ARL6IP1, FGA, SUN2, KRR1, CCNL2, SLC25A3, POLR3F, BPTF, QPRT, NAGPA, UFM1, SCAF11, SEC61B, STX17, KCTD3, SUMF2, DHRS2, CH25H, HLA-A, CDK19, SLF2,
MACF1, EIF3I, CCDC93, MSL2, ABCB7, BAG6, ALAD, DCBLD2, TIMM13, PDSS1, GID8, POP5, REV1, GCNT1, KPNA3, RBM28, NOL8, ERP29, TMED7, FABP5, DHTKD1, PABPC1, TUFM, UBIAD1, PCYT2,
BTAF1, ELOVL2, PLIN3, CDCA4, PEG3, TAF1D, DPM1, ENDOG, PRPF4, ARPP19, SEC23IP, BAZ2B, FAM169A, HP1BP3, PLOD3, CDK7, IFRD2, TOP1, ILK, MRPL46, NOL7, WDR1, MYC, UBB, RBM38,
PCBP4, THOC2, CAMKMT, UBXN8, EMC1, NELFCD, SF3A1, IL6ST, SNX6, TRIM44, SOCS6, PTER, RMND1, DCTN4, PDZK1, PPP4R3A, ETV4, LPGAT1, MTR, SHOC2, CPSF6, TXNDC9, SLC35A5, RPS29, POLG2,
PDHA1, KCNE4, FCGRT, ATP5MC1, TACC3, ASAH1, MGA, CYP20A1, RABL3, MAP4K3, KDM1A, GPS1, KDM2A, NUS1, ACADM, CTCF, TUBB2B, PARP2, ZFYVE16, NUP210, RFK, PICALM, SIRT7, RYK, SDAD1
